CPC007 A375 6H-ncgc00183412-01-10.0
Homo sapiens, Enrichr library LINCS L1000 Chem Pert

Set type: genes differentially expressed after treatment with a drug or compound
Resource: https://clue.io/

Up-regulated or higher (72):
ADCY2, ADH5, ADSL, ANO10, ANXA2P1, ANXA4, AP3S2, APEH, ARHGAP35, ATP6V1F, ATXN2L, AURKA, BBX, BCLAF1, BRD3OS, BTBD3, BTF3P11, C5, C6orf62, CARHSP1, CASP1, CBLB, CCL18, CCR9, CD300A,
CDC27, CDKN2D, CEP76, CLCNKB, COPZ2, DCAF11, DGAT1, DICER1, DLGAP2, DPY19L2P2, EFCAB11, EIF1AX, EN1, EPAS1, EPOR, EXPH5, FBXL12, GNA15, H2AX, HEMK1, HLF, HLTF, HSD17B11, IGFBP1, IGFBP2,
JPT2, KIF5C, KLK13, KNOP1, LAP3, LSM14A, MAPRE3, NPHP4, NPY, NQO2, NUDT21, PDIA6, PLS1, RAP1GAP, RNPS1, SIRT3, SLC27A3, UTP14A, ZC3H7B, ZNF821, ZNF83, ZNF839

Down-regulated or lower (30):
ACBD3, AKAP13, ALDOA, AMDHD2, AOX1, AUP1, CHD3, CHD5, CLEC1B, CMKLR1, CTSE, DSP, ELK4, EPHA3, FAM149B1, KAZALD1, KLK8, LOC100170939, LSR, MCTP1, MELK, MPP3, PDE4DIP, PFKL, PIN1,
TALDO1, TDRD3, TMEM97, TSPAN3, ULK2
